dilazep
Homo sapiens, DSigDB

Evidence: expression signature from Connectivity Map microarrays

Down in HL60 cells (1):
APP

Down in MCF7 cells (7):
EGR3 STC2 ZNF652 MPPED2 GINS4 RASGRP1 CXCL12

Up in MCF7 cells (2):
- LPIN1 (lipin 1)
- ADARB1 (adenosine deaminase RNA specific B1)

Down in PC3 cells (8):
AMIGO2, CXCL1, CXCL6, CXCL8, HAS2, INHBA, RHOBTB1, THBS1

Up in PC3 cells (2):
DHRS2, INSIG1
